Organism: Homo sapiens
Source: Harmonizome dataset LINCS L1000 CMAP Chemical Perturbation Consensus Signatures
Set type: small molecule perturbation
Association: gene-small molecule associations by differential expression of gene following small molecule perturbation
Measurement: gene expression by L1000 assay

Increased expression (273):
PPIA, S100A4, AGGF1, CCN5, ADAM12, GAS1, CETN3, TP63, LPAR2, LOX, MCCC2, RPS18, ADAMTS2, POLG2, ELN, FBLN2, SYNDIG1, SYCP1, HDAC3, BMPR1A, PDE9A, HOXA1, CACNG5, ECM2, ODAM,
PEX12, NIT1, DUSP2, DZANK1, COPZ2, WWOX, UPK1B, TMEM50B, EXTL2, ERC1, TMEM267, ZFP37, RPS10, WFDC8, MR1, DHRS2, ZNF14, PRRX1, GOLM1, CCN4, PDSS2, ANGPTL2, KRT17, KIF2A, EYA1,
GOSR1, DMXL1, ROPN1B, CCNH, CREB1, CSNK1G3, PCMT1, ZNF423, SERPING1, MMP2, CFAP69, DAAM2, SEC23IP, ANPEP, SLC30A5, IFT140, ITGBL1, VPS72, INPP1, LIMA1, SH2D1A, DLX6, MED7, CTRB2, PDIA5,
PRRX2, BICC1, STAM2, ZIC1, BET1, COASY, IFT22, USP20, ITSN1, LOC155060, TTC33, ZNF432, FZD7, HERC3, DONSON, TIMP4, FZD1, TMPRSS2, CAMKMT, MEOX1, NXT2, RNF141, STRN3, PLIN1, BBOF1,
AQP1, METTL18, TMEM165, NME7, SELPLG, FYN, WLS, LPCAT3, SIRT4, PNLIPRP1, LRBA, NKX6-1, VIPR2, ATP7A, SOSTDC1, TMEM231, WDCP, EIF4G3, CLU, ANKRD17, SKI, LGI2, TPBG, TWIST1, DYNC2H1,
POU3F4, MATCAP2, LUM, RPGRIP1L, SRPK2, CTRC, TAF7, PTPN13, AFG2B, ARHGEF18, SCARA3, LAMA2, ARHGAP12, ATP1A2, CPA1, SEPTIN7, TPST1, DYNC2I1, MRPL20, FBLN1, BMERB1, PTGIS, DDX52, ZNF292, ATP8B2,
KIAA0586, ZNF334, AKR1C2, MFAP3, PLA2G2A, PCDH17, PRPF38B, ALDH18A1, GLRB, ARL3, CYP1B1, TAB2, TRDMT1, TCEAL9, NFIX, ASTE1, SDHAF3, SLC4A7, TRIM5, RMI1, WNT2B, SRD5A3, THAP1, TNFRSF8, SREK1IP1,
ZCCHC10, COL3A1, MMD, MAU2, PSCA, POGLUT2, MFAP1, TSPYL5, CENPN, LRRC15, ZNF177, SLC43A3, IFT70A, ALDOC, BBS4, TMEM47, COL16A1, CACNB4, RAD51D, TERF2, IRF4, B4GALT4, SLC1A3, SETX, MRTFB,
NTRK2, ADIPOQ, DSG2, PDZRN3, PCDHB3, PUS7L, PDXK, PPID, LTA, PRKD1, ZNF226, SNX2, CCT6B, TPK1, BCKDHB, FOXC1, ARFIP1, VGLL3, CDH22, GLT8D2, PRKACG, ROR2, FKBP4, NUMB, MYH11,
MASP1, SLC7A6, ZNF200, STAT6, ADK, DNAJC24, CMPK1, PRR16, SGCB, ZNF107, TGFB3, PENK, IAPP, CDKL3, BCL9, RPL7A, TNFSF14, FKBP14, SLC35G2, ZNF248, CRYAB, CSTF3, COL5A1, GNPDA1, IQGAP2,
OLFML3, SLC22A5, XIAP, MBIP, G3BP2, PNLIP, CLCN1, FAT4, SEMG2, NAP1L3, TMEM208, ZNF821, EPHB4, HS2ST1, HIBCH, KRTAP1-1, FNTA, SMCHD1, AGFG2, MID1IP1, LSM6, DNAJC15, PDZK1

Decreased expression (241):
SLC47A1, RPIA, ART4, SCCPDH, C1orf115, EEF1A1, FOXN1, DUS1L, ECHDC2, RPL38, NPBWR2, CLN6, NR1H2, DIAPH2, RPRM, RAPGEF4, CSF2RB, RNASET2, PCYT2, ADRM1, VPS53, OLA1, ETFA, BPHL, TNFRSF10D,
SLC25A38, RAPGEF5, NCDN, ITGB1BP2, RPL19, HJURP, HAO2, KCNV1, MAST1, FN3KRP, BMP15, STK25, CLEC1A, OR7C1, GSC2, HEXA, CCRL2, TBC1D17, MICA, PGAP4, SLC2A4RG, FLT1, LONRF3, SNRPF, GRM7,
IL18R1, RNF123, DYSF, SLC22A11, HMGB1, FAU, ANKRD34C, EIF2D, PMM1, TMEM8B, B3GAT3, RNF208, PPDPF, HS1BP3, MGST2, MAPK11, CEP131, CACNA1I, UCKL1, NSUN5, CAVIN2, LAMP5, TGM2, JHY, TOLLIP,
ZNF391, LRPPRC, CYP11A1, GFRA3, XCR1, SEC14L4, TMEM176A, SAP30BP, PECR, GLRA1, RPA4, TRPC6, SYN1, P2RY2, SLC17A4, SLC6A3, ITM2B, PGAP2, PPBP, GPR22, SH2B1, TIMM22, SCGB1D1, UGT2B28, EDN1,
SLC25A42, ARPC2, TIMM44, INCENP, RGS11, NDRG4, NDUFA10, SLC5A4, ANAPC5, CD96, OR7C2, GYPC, SIGLEC1, CHODL, BMP7, DHRS12, CUL3, PRDX2, MC2R, VPS11, FSHR, ALLC, CTBP2, RAB40B, ZNF550,
PDZK1IP1, RPSA, ILKAP, NTS, TLR8, CSH1, GSPT1, SYNGR2, PRPF19, BDH1, CHRNA1, IL33R, HCRTR1, LAX1, SERPINB9, THOP1, KIAA1549L, LGALS2, GH1, DAPK2, POU1F1, OR2W1, SCARB1, MYOG, EPN3,
NFX1, TNFSF18, CTAGE1, PLD1, SPTA1, GALC, AAK1, USP3, CDH4, PTMA, SGSH, MYH8, GIPC2, RNF130, MYH15, CD72, PRG2, SNRPA, GNB1, UNC93A, ASPSCR1, SLC6A12, AJAP1, RNF10, MOS,
KCNK7, ASCL3, EFNA2, TGFB1I1, HRAS, FOXN2, SPTBN5, GNG13, USP48, TSPO2, OR2S2, PPP1R14D, TBC1D29P, PRODH, TRMU, RNF126P1, LAS1L, CKAP5, MC4R, PLEKHA1, EDEM2, ARMC9, GFOD1, TJAP1, HILPDA,
CLTB, CEACAM6, ARSA, SLC25A10, NPVF, DGKQ, TMEM144, SMPDL3B, ARIH1, PCSK2, KLC2, PLEK2, UBE2S, DOK3, MSRA, BCL11A, DDAH1, CDC16, NEBL, P4HB, TUBA8, DLGAP2, BMP6, HSD17B14, SERF2,
ATP8A2, KIR3DL3, CAPN9, NDUFA3, NXPE3, STX1A, IDH2, STX16, SCO2, TTPA, SMU1, BIK, TRIM46, ABCB9, CAPN10, EGOT

Gene list: BRD-K48171978
